Set: ractopamine
Species: Homo sapiens
Database: Harmonizome dataset LINCS L1000 CMAP Chemical Perturbation Consensus Signatures
Description: A diastereoisomeric mixture of approximately equal amounts of all four possible diastereoisomers of 4-(1-hydroxy-2-{[4-(4-hydroxyphenyl)butan-2-yl]amino}ethyl)phenol. A beta-adrenergic agonist, it is used (generally as the hydrochloride salt) as a feed additive for use in pigs and other livestock to promote protein deposition, resulting in leaner meat. The R,R diastereoisomer, butopamine, is responsible for most of the leanness-enhancing effects. While use of ractopamine has been banned in over 120 countries including throughout the EU, in the US it used in an estimated 80% of all beef, pork and turkey production. (Chemical Entities of Biological Interest Ontology, CHEBI_82644)
Set type: small molecule perturbation
Association: gene-small molecule associations by differential expression of gene following small molecule perturbation
Measurement: gene expression by L1000 assay

Increased expression (327):
RPL37A, PRKAG2, CCL15, LPAR3, CARMIL1, NCOA3, BCL7B, DRC9, RPL32, PIK3CG, NACA, BCL2, CSNK1A1, PMAIP1, ADAMTS6, NME7, PDS5A, RPL28, XIC, PARP11, AKAP13, RING1, PNMA8A, GRK3, NEO1,
POLR3C, DNAL4, PEX13, PKNOX2, IL22, IFT57, CASP10, GCNT1, RPS23, BNIP2, CCS, CASP7, NCDN, RPL19, NCKAP1, FASTKD5, CAMK1, COPS7A, NUP85, PNKP, CDC42, CLCA2, NDUFAF5, HOXC4, ATP6V1G1,
ARPC1A, ADGRB3, PSG7, CHODL, MAGEA10, RPS24, NR2C2, RASSF9, ALOX5AP, RPL36AL, NXF3, VTCN1, CHTOP, NFATC4, MRNIP, SLC17A7, SSR2, TNS2, RPL17, NUDT11, LAMA4, PCDHB3, NAT1, DEFA5, PCDH17,
PREB, NOS3, TAF7, STK17B, HBE1, DUSP22, NDUFC1, SSX7, TMEM132A, XYLT1, NPTXR, RPL27A, PARP6, EEF1A1, TBC1D9B, RPLP0, PTDSS1, PGS1, MEOX2, RPS18, ETV5, LDHC, NKAPD1, RPS3A, TCP11L1,
SLC52A1, PKDREJ, TK1, GPR20, CDK20, RPLP1, CORO2A, ECE2, ARL2BP, DOK4, PSMA4, RPL18, BMP5, ZNF134, RPS27A, PCDH12, TNFSF9, CSF2, GPX7, CPA4, ATN1, SOBP, FOXK2, DDR2, HOXC5,
ANXA3, DCAF13, SLC12A2, RHOC, RPL41, ABL2, NUDT9, DNAJC2, GPA33, ELN, RPS14, SLC7A6, MAGEA11, GSTA4, DNM3, BCL3, SCGB1D1, LLPH, STK4, RBM4, SNAPC1, ATP2B3, RPS27, DISC1, PSMD4,
PRR16, HOXC11, EPHB3, PTH2R, KMO, PPIA, CCP110, DYNC2H1, LY6H, RNF24, FSD1, RAB11FIP1, NEK1, CDC42SE1, C21orf91, NELL2, RPL39L, TOR1A, RPL38, OTULINL, YWHAH, ANKRD1, CHST10, KCNJ9, SPAM1,
PRKCQ, NCK2, STARD7, GALNT8, GABRD, MARK1, CCT3, AP3B2, FAIM, HOXC10, SH3BGRL3, MAGEA8, PFKL, LAMB3, RNF41, REG1A, PLAC1, DPEP3, ITGAE, PGAP1, CFAP45, PSMB4, HDHD3, PEX5, NDUFV1,
ABCC5, LGR5, KRT34, ATP1A1, PTGER2, KRCC1, NPAS3, POLR2D, RLBP1, ZNF467, RPRM, PRR34, PDE1A, GMFB, ZNF816, EGFL7, IL2RA, DPH2, MRPL48, GNL2, JPT1, GTF2H1, SOS1, PRSS12, SOX11,
OVOL2, CNOT2, HOXB6, RPAP2, SLC6A15, CERS4, SPTAN1, PRPH2, POU4F2, KDM2A, ANKRD11, MPI, RBM34, RUBCNL, MTDH, CFLAR, NAPG, IL33R, NFIB, HOXC6, SV2B, MMP15, MFAP4, CSF3, PCDHB8,
CPSF6, LRRK1, TEX2, RPS19, RPL9, STUB1, RPS13, APBB2, PABPC1, NUSAP1, GLCE, IL26, IL9R, RSRC1, KLK5, MACROH2A2, CRIP2, RASGRF1, DYRK2, SUCO, CEPT1, FGFR4, UBE2Q1, RPS10, CACNA1G,
EDN2, CDR2L, THBS1, SNAI2, DPH5, TSNAX, RPS3, MRPS7, IL36G, CEP57, LLGL2, PHF3, TRAPPC12, E2F2, UBE2L6, WHR1, NXPH4, RPL31, LAMTOR2, IL24, EPN2, SP100, RBMS3, MYO5A, PMM1,
RAB33A, VAMP2, RABGAP1L, FAM32A, SLC4A1AP, CCL20, NOVA2, RPS7, GATA6, METTL18, TMEM268, NAT9, ITGBL1, WBP2, ATF1, JTB, ANKRD36, CA1, TMT1A, GSDMD, WNT2B, LIPT1, PLEKHJ1, ZNF345, DCAF6,
OR1A2, CTSV

Decreased expression (310):
MAP7, RPS4Y1, SLC14A1, PIH1D1, KCNMB1, PEX7, CYFIP1, C2CD5, SART3, ASPA, OR1A1, LIPC, ANKRD28, SERPINA6, STAT1, SCN1B, BTNL2, CASR, PLCG2, ALDH8A1, NFKB2, NAGLU, ADRA1D, LRP2, CHFR,
SOX2, NPEPL1, GOSR1, PKD2, EPHA1, GREM2, CRNN, TRIM48, PNPLA4, SLC66A1, NLGN4Y, ALS2CL, CD5L, FUT9, CDH2, HSPB8, IFNAR1, SLC27A2, ALPG, EGF, FANCC, SORBS1, DIO1, PPARG, TBXT,
FMO1, GEMIN8, MOG, FZD5, CASQ1, ACOXL, PSIP1, CA12, BCKDHB, MTHFD1, TICAM1, STAG3, FOXN1, DHX32, PRKCH, CD2BP2, CGA, LMOD1, UPK2, SPHK2, SLC39A8, RASL12, RAB3IL1, PHAF1, EXD2,
CAST, MLYCD, ZDHHC14, PLCXD1, LY75, ARVCF, TFEB, RNF128, CRCT1, RBM38, TNFAIP2, LYL1, SGK2, GRAP2, ICAM3, PLK1, GVINP1, CTPS2, DYNLT3, DENND2D, SPTLC2, SLC25A21, METAP1, SPOCK3, PPARGC1A,
DENND1A, GABRG3, SIGLEC8, RHCG, GDPD3, PDK4, SASH3, RUNX2, CD320, IVNS1ABP, ONECUT2, SMPDL3A, TBP, SYT5, ARHGEF10L, GLYAT, HNRNPH3, PHF10, SLC37A4, SCIN, DDX11, ACOT11, HMGN5, KLF1, TCIM,
MRM1, ZNF556, SYNCRIP, FNDC3A, PRKRIP1, OR1E1, H2BC15, SLC46A3, CTNNBL1, CHAD, ENDOU, TNR, SPTBN4, PTK2, NELFA, ANO10, FLVCR2, ITFG1, BCAS1, PAPOLG, BMP15, GPHN, MAP3K5, JPH2, GSTM1,
ACSM3, TSPY1, SEMA4G, HMGCS2, GPC5, HTATIP2, TRIM58, LGALS2, RPS28, DNMT3L, BORCS6, IFT22, RPGRIP1, ST3GAL4, MTARC1, GRPR, HECW1, SLC17A5, IBSP, DCPS, ARG2, PRDX1, GLRX5, LILRB4, RMND1,
STX7, OSBP2, MBL1P, PRR4, PADI1, SMARCA1, FOXI1, BTN3A1, MADCAM1, PIK3C3, LMAN1, TGM3, CNGB3, EDA, HNRNPC, SLC17A9, UGGT2, PAH, BTN1A1, MSTN, CALML3, CD68, SUCLG2, MORC1, UCP3,
NOVA1, CYB5R2, NPRL2, WSB1, CD40, UBR2, NRG2, FXYD2, PAEP, PLD2, GBE1, RB1, PARD6A, ATM, NFKBIB, PAIP2B, ASPHD1, PHYH, TSPAN32, INSL4, RNGTT, DDO, PCK1, LUZP2, WDR62,
C11orf21, ZMYM3, SIRT3, ENTPD5, REC8, AMT, GBA3, PRDM14, CPLX2, ENTPD3, SPAG4, SLC13A1, GCN1, WAS, FABP3, EPHA7, AMOT, UTP18, ZNF214, PARD3, ALDH2, ITGAX, CRMP1, NEUROD4, MAGEC3,
ZFY, INO80B, RASSF8, PF4V1, CAMKMT, SDHAF1, AKR1A1, FGFR2, PPP2CB, FUT6, VNN1, TNNI3, KLC1, BTF3P11, SLC36A1, DENND1C, HAVCR1, PROSER1, SLC25A20, IL18, AURKA, SLC6A9, CLCNKB, RNASET2, FOSB,
EFCAB14, CMKLR1, CCDC198, BCAR3, MAL, TFEC, TPST2, RDH16, QRICH1, PSCA, SPCS1, GPD1L, ADAM8, CRHBP, NOX3, SLC16A7, SNX5, ESR1, ILF3, ACTR3, G6PC1, SPAG5, SCRN1, ERBIN, NEDD4L,
SLC2A4, PLAAT3, LUC7L3, HTR5A, ASB1, ADIRF, GPR45, SPIN2A, PGM3, CYP27B1
